# Dimenhydrinate

Organism: Homo sapiens
Source: Enrichr library LINCS L1000 Chem Pert Consensus Sigs
Set type: genes differentially expressed after treatment with a drug or compound
Resource: https://maayanlab.cloud/sigcom-lincs/#/Download

Up-regulated or higher (245):
AASDHPPT, ABCA8, ACAT1, ACSL5, ADA, ADGRG6, ADH1B, ADIPOQ, ADIRF, ADORA2B, AHNAK2, AKR1B1, AMOTL2, ANXA1, ANXA2, AP1S2, AREG, ARHGDIB, ARMCX1, ARPC5, ATG3, ATP6V0E2, BEX1, CASP1, CCP110,
CCT2, CD84, CDC42, CDC42EP4, CDC42SE1, CDO1, CEACAM5, CEACAM6, CELF2, CHRDL1, CKS1B, CLCA4, CLDND1, CNN3, CORO1A, CPM, CRABP2, CRK, CRNN, CSTA, CX3CR1, CXADR, CYB561, CYB5A, CYBB,
CYP4B1, DAAM1, DEFB1, DEPP1, DIPK1A, DKK1, DNAJC6, DNAJC9, DUSP5, EFEMP1, EIF4EBP2, ELOVL5, EMP1, ENPP4, EPB41L4B, ERAP1, FABP5, FASTKD5, FGG, FN1, FSD1, GABRP, GAP43, GEM, GMFB,
GOLPH3, GPR87, GPRC5A, GPX4, GTPBP8, HACD2, HBEGF, HCLS1, HEBP1, HLA-DPB1, HLA-DQA1, HLA-DRB1, HMGB3, HPGD, IFIT5, IFITM1, IFITM2, IFITM3, IGLL1, IL13RA2, IL18, INA, ISCA1, ITGB2, JCHAIN,
JOSD1, JPT1, KDR, KHDRBS3, KLHDC2, KLHL2, KLK5, KLK6, KRT5, LAMP3, LAT2, LCN2, LCP1, LGR5, LPL, LTF, MAB21L1, MALL, MAP4K4, MCAM, MCOLN1, MCTP1, ME2, ME3, MFSD1,
MMD, MS4A4A, NAT1, NDN, NDRG4, NEFH, NEFM, NES, NETO2, NFKB2, NIP7, NNT, NPDC1, OAT, OLFM4, ORM1, OXCT1, PALMD, PAQR3, PBX3, PDGFD, PDZD8, PELI1, PIP, PLAC8,
PLBD1, PLK2, PLS1, PLS3, POLE3, POLR2I, POU2AF1, PPA1, PPID, PRPF4, PRPH, PRSS12, PRUNE2, PSAP, PSMB3, PSMD10, PSMD2, PTGER4, PTGES, PTN, PTX3, QDPR, RAC2, RAD23B, RBP1,
RCN1, REEP1, RGL1, RGS4, RGS5, RIMS3, RNASE1, RND3, RRM2, RTN1, S100A7, S100A8, S100A9, SCG2, SDHD, SELENOP, SELL, SERPINB1, SERPINB2, SERPINB9, SIAH2, SLC25A5, SLC5A6, SLPI, SMAGP,
SPAG6, SPINK2, SPINK5, SPOP, SPRR1B, SPRR3, STAC, STMN2, STOM, SUB1, SULT1B1, SUPV3L1, SYNM, TAGLN3, TM4SF1, TMEM255A, TMPO, TMPRSS11E, TOMM34, TPST2, TRA2A, TRIM29, TRIP13, TUBA1A, TUBB2A,
TUBB2B, TUBB3, TUBB4B, TUBB6, UBB, UBE2A, UBE2C, UCHL1, UPP1, USP6NL, XPO1, YME1L1, YWHAB, YWHAH, YWHAQ, ZDHHC13, ZEB2, ZFAND5, ZNF318, ZW10

Down-regulated or lower (249):
ABAT, ABCC4, ADCY1, AEBP1, AGR2, AKR1C1, AKR1C2, AKR1C3, ANKRD28, ANXA10, APOL1, AQP1, ASCL1, ASRGL1, ATF5, ATP10A, ATP2A1, ATXN1, BAD, BCHE, C1S, CA8, CACNA1D, CADM1, CALB1,
CANT1, CAPN3, CASP8, CBFA2T3, CCNL2, CD55, CDC16, CDH13, CEACAM1, CEBPD, CFH, CGA, CKM, CLEC11A, CLIC3, COL10A1, COL11A1, COL16A1, COL2A1, COL8A1, COL9A2, COMP, COPS7A, CP, CREB3L2,
CRISP3, CUX1, CXCL5, CXCL6, DDX3Y, DFFB, DMTF1, DNAJC12, DPY19L4, DRAM1, ECI2, EHF, EIF1AY, ENO3, ENPP1, EPCAM, EPHA3, ESRP1, F5, FAP, FBLN5, FBN1, FBXO21, FGFR1, FOXO3,
FRY, FYCO1, GAB2, GALNT3, GASK1B, GBP2, GFRA1, GMDS, GNL2, GOLGA8A, GSTM3, HAT1, HMGCS2, HOMER1, HOXC10, HP, HSD17B2, ICAM3, IGF1R, IGFBP5, IL1R1, IL6, INHBA, IPO7, IRS1,
ISLR, ISYNA1, ITGB4, ITPR3, KCNJ15, KCNJ16, KCNN2, KCNN4, KDELR3, KDM5D, KLHL41, LEF1, LGALS4, LRRC15, LRRC17, LUM, MACROD1, MAF, MAGED1, MAGED2, MAP3K5, MAP7, MAST4, MB, MEIS1,
MFAP5, MFSD12, MICAL2, MLPH, MMP11, MRPL57, MSLN, MSMB, MUC5B, MXRA5, MYL6B, NBL1, NCALD, NDRG1, NFATC3, NNMT, NOTCH2, NOTCH2NLA, NTM, NUCB1, NUPR1, PAM, PAN2, PCSK1N, PDGFC,
PDK4, PFN2, PHLDA1, PLOD2, PNN, PPFIA1, PRAME, PRELP, PRKCSH, PRKD1, PRR4, QPCT, RAB29, RAMP3, REEP5, RFXANK, RGCC, RGS10, RGS16, RNASET2, RPP38, RPS4Y1, RYBP, S100P, SAFB2,
SCGB1D2, SCGB2A1, SCGB2A2, SDC2, SEC14L1, SERPINA1, SERPINA3, SERPINE2, SETD5, SLC14A1, SLC24A3, SLC2A10, SLC35A1, SLC38A1, SLC44A4, SLCO4A1, SNAI2, SNX13, SNX5, SPDEF, SPON1, SPP1, SST, STX7, STXBP2,
SULF1, SUSD6, SYCP2, TATDN2, TBL1X, TBX2, TCF21, TCIM, TES, TESC, TFF1, TFF2, TFF3, TFPT, TGFBR2, THBS2, TIMP3, TMEM243, TNFRSF11B, TNFRSF21, TNNC1, TNNI2, TNS3, TOX3, TPSAB1,
TPSB2, TRAPPC3, TRIB3, TRPS1, TSEN34, TSPAN4, TTN, TXNIP, UBE2E3, UBQLN2, UGCG, UGT2B28, UTRN, VCAM1, WFDC1, WNT5A, WSB1, WT1, ZHX2, ZMYM2, ZMYND8, ZNF395, ZNF580, ZNF83
